BRD-K43978949_-666_MCF7_6.0_h_10.0_um
Homo sapiens, Harmonizome dataset LINCS L1000 CMAP Signatures of Differentially Expressed Genes for Small Molecules

Set type: small molecule perturbation
Association: gene-small molecule associations by differential expression of gene following small molecule perturbation
Measurement: gene expression by L1000 assay

Increased expression (51):
EMP3 RAD51C SOX9 CYBB G0S2 FOS FKBP14 MNDA MAP3K5 CLC CHAC1 MAP7 SERPINE2 TPM4 FADS1 IFITM3 PRKACB CD58 S100A8 EREG NR1H3 CXCL13 PPBP CLU TFPI
DEFA4 CST3 FCN1 FTH1 BASP1 TNFAIP6 ADD3 MCTP1 DUSP1 CPS1 PLEK MAFB SLC7A11 LTF CD52 S100A9 CD9 CEACAM8 1060P11.3 S100A12 KLK5 GZMK PERP GPX3 RGS2
GZMB

Decreased expression (52):
- EIF4G1 (eukaryotic translation initiation factor 4 gamma 1)
- CYP1A1 (cytochrome P450 family 1 subfamily A member 1)
- SH3BP5 (SH3 domain binding protein 5)
- CLIC5 (CLIC family member 5)
- EIF5B (eukaryotic translation initiation factor 5B)
- CD55 (CD55 molecule (Cromer blood group))
- NEDD9 (neural precursor cell expressed, developmentally down-regulated 9)
- NETO2 (neuropilin and tolloid like 2)
- TACSTD2 (tumor associated calcium signal transducer 2)
- PODXL (podocalyxin like)
- MMP11 (matrix metallopeptidase 11)
- LRRFIP1 (LRR binding FLII interacting protein 1)
- SFTPB (surfactant protein B)
- IFI44L (interferon induced protein 44 like)
- MUC4 (mucin 4, cell surface associated)
- INHBB (inhibin subunit beta B)
- TMSB15A (thymosin beta 15A)
- MGP (matrix Gla protein)
- PDZRN3 (PDZ domain containing ring finger 3)
- MX1 (MX dynamin like GTPase 1)
- AKAP13 (A-kinase anchoring protein 13)
- CYP4B1 (cytochrome P450 family 4 subfamily B member 1)
- AQP3 (aquaporin 3 (Gill blood group))
- IL13RA2 (interleukin 13 receptor subunit alpha 2)
- STC1 (stanniocalcin 1)
- CHSY1 (chondroitin sulfate synthase 1)
- NDNF (neuron derived neurotrophic factor)
- PRRC2C (proline rich coiled-coil 2C)
- ST3GAL6 (ST3 beta-galactoside alpha-2,3-sialyltransferase 6)
- TMEM47 (transmembrane protein 47)
- COL15A1 (collagen type XV alpha 1 chain)
- PROM1 (prominin 1)
- BAG3 (BAG cochaperone 3)
- NEFL (neurofilament light chain)
- BPHL (biphenyl hydrolase like)
- RPP38 (ribonuclease P/MRP subunit p38)
- CD93 (CD93 molecule)
- CADM1 (cell adhesion molecule 1)
- SLC34A2 (solute carrier family 34 member 2)
- ASS1 (argininosuccinate synthase 1)
- LAMP3 (lysosome associated membrane protein 3)
- MOXD1 (monooxygenase DBH like 1)
- HADHA (hydroxyacyl-CoA dehydrogenase trifunctional multienzyme complex subunit alpha)
- LUC7L3 (LUC7 like 3 pre-mRNA splicing factor)
- RGCC (regulator of cell cycle)
- SRRM2 (serine/arginine repetitive matrix 2)
- DPP4 (dipeptidyl peptidase 4)
- FCGBP (Fc gamma binding protein)
- PNISR (PNN interacting serine and arginine rich protein)
- RBMS1 (RNA binding motif single stranded interacting protein 1)
- MUC5B (mucin 5B, oligomeric mucus/gel-forming)
- RNF144A (ring finger protein 144A)
